# Glyburide-1500 mg/kg in CMC-Rat-Heart-3d

Organism: Rattus norvegicus
Source: Enrichr library DrugMatrix
Set type: genes differentially expressed in rat or human cells and tissues after a compound
Resource: https://ntp.niehs.nih.gov/drugmatrix/

Up-regulated or higher (310):
Acadl, Acat1, Acot13, Acss2, Adprhl1, Aifm1, Ak3, Akap17a, Akt1, Alas1, Anapc11, Anapc5, Ankmy2, Ankrd10, Anp32a, Anpep, Anxa1, Ap2m1, Ap3m1, Apoo, Asb8, Atp5f1a, Atp5f1c, Atp5mc3, Atp5mf,
Atp5po, Atp6v1f, Babam2, Bag1, Bag3, Bckdhb, Bhlhe41, Bola1, Bud31, Bzw2, C1h11orf58, Calm2, Carhsp1, Cav1, Ccdc80, Ccng1, Cd1d1, Cd63, Cd74, Cdipt, Cdv3l1, Cfl1, Chchd3, Chmp5, Chpt1,
Cisd3, Clic2, Cmbl, Cog2, Col6a1, Col6a3, Cops4, Cops6, Coq3, Coq7, Cox5a, Cox6a2, Cox8b, Cpt1b, Cpt2, Crat, Cs, Ctsf, Cxxc5, Cyb5b, Cycs, Dcn, Dcph1, Decr1, Dmac2,
Doc2g, Dram2, Dsp, Dus1l, Dusp11, Dync1li2, Echs1, Eif3h, Eif4a1, Eif4e, Eif4ebp1, Eif5, Emc3, Ephx2, Etfb, Fahd2a, Fam111a, Fam76a, Fbxw5, Fgf9, Fh, Fmc1, Folr1, Fth1, Gbe1,
Gclm, Gemin2, Gipc2, Git2, Gpc1, Gpihbp1, Gpr21, Gstp1, Gypc, H1f0, Hadhb, Hccs, Hddc3, Hdip1, Herpud1, Hmgn1, Hnrnpm, Hprt1, Hsd17b10, Hspa4, Hspb7, Hspb8, Hypk, Igfbp5, Inpp5a,
Itga7, Itm2c, Itpa, Jade1, Jam2, Kars1, Kdelr1, Kdelr2, Klc1, Klf9, Klhl41, Lamp1, Lamtor2, Ldaf1, Ldhal1, Lgals1, Lgalsl, Lhfpl6, LOC100125365, LOC690109, Lrpprc, Ltap1, Lzts2, Macrod1, Mat2b,
Mavs, Mdh1, Mdh2, Mfn1, Mfn2, Mier1, Mif, Mmp14, Mmp15, Mpc1, Mrpl27, Mrpl42, Mrps15, Mrps18a, Mrps33, Mrps35, Myadm, Mybpc3, Myl3, Mypn, Nap1l4, Ncoa1, Ndufa3, Ndufb5, Ndufb7,
Ndufs2, Ndufs6, Ndufs7, Ndufv2, Nedd4, Nek7, Nfe2l2, Nme2, Nomo1, Npm1, Nptn, Npy, Nr1d2, Nrep, Nudt4, Obscn, Ola1, Oxr1, Pacc1, Park7, Pcca, Pccb, Pde4dip, Pdp1, Penk,
Per1, Phb2, Phldb1, Pitpnb, Plec, Pln, Plpp7, Pmpca, Polr2f, Ppp1r14c, Prdx1, Prdx2, Prkar1a, Psma2, Psma5, Psmc1, Psmc2, Psmc4, Psmd2, Ptcd3, Ptp4a3, Ptpn3, Qki, Rab29, Ran,
Rbbp7, Rbpms2, Retsat, Rnaset2, Rnf7, Rpl10, Rpl12, Rpl29, Rpl32, Rpl35a, Rps10, Rps11, Rps15, Rps17, Rps20, Rps3a, Rps6, Rps8, Rreb1, Rsl1d1, RT1-DMb, Sae1, Sdcbp, Selenof, Selenoh,
Selenow, Sesn1, Slc20a2, Slc25a4, Slc4a1ap, Smtn, Snrpb, Snrpel1, Snw1, Snx33, Sod1, Sparcl1, Spink8, Spop, St6galnac2, Stmn1, Sypl1, Tagln2, Tarbp2, Tbca, Tceal8, Tceal9, Tcp1, Tgoln2, Thap3,
Timm13, Timm8a1, Tle5, Tmed10, Tmed2, Tmem256, Tmem65, Tmem82, Tnni3, Tpd52l1, Trak1, Trappc13, Trim35, Trim72, Tspan12, Ttn, Ube2b, Ubqln4, Ugp2, Urod, Use1, Usp2, Vdac2, Vdac3, Vim,
Vps25, Vps29, Vwf, Washc3, Wdr45, Wdr83os, Ybx1, Zfand6, Zfp36l2, Zfx

Down-regulated or lower (290):
Abcb10, Acaa2, Acadm, Acads, Acadvl, Acsl1, Acta1, Actn2, Adam15, Adora3, Afg3l2, Agl, Akr1b1, Akt2, Alpk3, Amfr, Amhr2, Araf, Arid2, Asic3, Atp1b1, Atp2b1, Atp5f1d, Atp5mc2, Atp5pb,
Atp6v1a, Atp9b, Baat, Baiap2, Banf1, Bckdk, Bmal1, Brd2, Bsg, Btbd1, C1qb, C1qbp, Ca14, Canx, Capn15, Casq2, Cavin1, Cavin3, Ccn2, Ccnd2, Cdkn1a, Chd4, Chst10, Ciapin1, Cidea,
Cisd1, Cisd2, Ckm, Clcn1, Clpx, Clu, Coa5, Col14a1, Col4a5, Cops9, Cox10, Cox14, Cox7a2l, Cox7b, Cpd, Csde1, Csrp1, Csrp3, Ctbp1, Ctdsp1, Dab2ip, Dapk1, Ddi2, Dennd5a, Dhrs7c,
Dlat, Dmac1, Dnaaf9, Dot1l, Dusp2, Dynll1, Ece1, Eef1b2, Efr3a, Egln3, Ehd1, Eln, Esam, Faap24, Fam162a, Fbxw11, Fermt2, Fhl1, Fitm2, Flna, Foxa3, G0s2, Gfm1, Ghdc, Gja1,
Glmp, Glod5, Gpx3, Grn, Gsta2, Hadh, Hand1, Hibadh, Hipk1, Hk1, Hmga2, Hmgb1, Hmgn3, Hrg, Hspa5, Hspa8, Hspb6, Hspe1, Ibsp, Icam2, Immt, Inhbe, Irf9, Isca1, Isg20l1,
Itgb1bp2, Ivns1abp, Jtb, Kank1, Kcna2, Kcnk3, Kcnt1, Kgd4, Khdc4, Klf4, Kmt2b, Lamp2, Larp4b, Ldha, Ldhb, Lman1, Lmod2, LOC120101643, LOC685548, Lrrfip2, Ltbp4, Mag, Map1a, Mef2a, Mgat3,
Miga2, Mims1, Mrfap1, Mrpl15, Mrpl16, Mrpl45, Mrps27, Mrps5, Mrps7, Mtus1, Napa, Naxe, Ndrg4, Ndufa5, Ndufaf3, Ndufb11, Ndufb8, Nfib, Nipsnap1, Nisch, Nlgn2, Nnt, Nptxr, Obscn, Pabir1,
Pacsin2, Palm2akap2, Pan3, Pcolce, Pcsk6, Pdk4, Pdlim1, Pdlim3, Pecr, Perp, Pfdn1, Pgam1, Pgap6, Pgk1, Pgm2, Pklr, Pkp2, Pla2g5, Plat, Pmvk, Pofut2, Ppa1, Ppif, Ppp1ca, Ppp1r3c,
Ppp1r9b, Ppp2ca, Ppp4r3a, Psma1, Psma6, Psmb2, Pth2r, Ptpn11, Pts, Rab5if, Raly, RGD1561181, Rhot1, Rnf139, Rnf2, Rock2, Rpl23, Rpl6, Rpp14, Rrad, Rraga, Rrp7a, Rtl8a, Rufy1, Scn4a,
Scn7a, Scp2, Sdhb, Sdhd, Selenop, Septin4, Serpinh1, Sert1, Sf3b2, Sgcb, Shmt2, Slain2, Slc16a1, Slc25a3, Slc25a36, Slc2a4, Slc35f5, Slc38a2, Slc4a3, Sln, Smad5, Smim7, Snrnp27, Snx5, Sod2,
Sorbs1, Sorbs2, Sparc, Src, Stat3, Stip1, Suclg1, Sulf2, Tacr1, Tagln, Tfrc, Tjp1, Tmbim6, Tmem41a, Tmpo, Tnfrsf12a, Tns1, Tomm22, Tpm1, Tpm2, Tppp3, Trap1, Tsc22d1, Tsc22d4, Tsen34,
Tspan3, Tuba1b, Txn1, Txnip, Ube2g2, Ube2z, Uqcc1, Uqcrc2, Uqcrh, Usp5, Vps11, Vps51, Xirp1, Ywhah, Zfp36l1
